Gene list: AC-24-QG69_10uM
Species: Homo sapiens
Database: Harmonizome dataset NIBR DRUG-seq U2OS MoA Box Gene Expression Profiles
Description: Dose=10uM, Myricetin, Cytochrome P450 CYP3A4 Inhibitors;Androgen Receptor Ligands;Antioxidants targeting AR, CYP3A4 (Novartis, 5281672)
Link: https://pubchem.ncbi.nlm.nih.gov/compound/5281672
Set type: drug perturbation
Association: gene-drug perturbation associations by differential expression of gene following drug perturbation
Measurement: gene expression by RNA-seq

Increased expression (1):
RPS29

Decreased expression (1):
- JPT1 (Jupiter microtubule associated homolog 1)
